Organism: Homo sapiens
Source: Harmonizome dataset Tahoe Therapeutics Tahoe 100M Perturbation Atlas
Set type: drug perturbation
Association: gene-drug perturbation associations by differential expression of gene following drug perturbation
Measurement: gene expression by RNA-seq

Increased expression (100):
VIM, DST, MT2A, PSD3, NFAT5, RAI1, GBE1, CD44, IMMP2L, CAPRIN2, SLC4A7, ITGB1, MACF1, HSP90AB1, STAT1, ARHGAP5, PTPN12, AGAP1, KTN1, BCAR3, CENPF, TP63, RASSF8, PRELID2, ADAM10,
PTMA, ANGPTL4, SLC38A2, LRRFIP1, GCNT2, UACA, LDHA, TSC22D1, RABGEF1, IGF2BP3, TMSB4X, TRIP12, SOD2, FNIP1, NPM1, RAD51B, PDE10A, RAB27B, PGK1, SEMA3A, ANKRD12, RPS8, VCL, IL1RAPL1, ESYT2,
ERRFI1, RPS12, HDAC9, DOCK11, BNIP3L, LPP, MT1E, SMYD3, FMNL2, DSCAM, CSMD3, WWTR1, RPS6, PTK2, ADAM17, GPAT3, SDK1, KCNMA1, TOP2A, ENO1, SRSF11, PTP4A2, PLEKHA4, RPS18, MYH9,
SERPINA3, WARS1, EREG, YWHAQ, CTNNA1, KMT2E, SLK, CSNK1A1, RPL26, PABPC1, ZNF292, AFF4, LOXL2, CDK19, IFI6, EXOC4, EIF2AK2, RTTN, ZFP36L1, BABAM2, PIAS2, HIVEP3, CMIP, SETD5, RPS3

Decreased expression (100):
- GAPDH (glyceraldehyde-3-phosphate dehydrogenase)
- HSPA5 (heat shock protein family A (Hsp70) member 5)
- TMSB10 (thymosin beta 10)
- MAP1LC3B (microtubule associated protein 1 light chain 3 beta)
- LOC112694756 (uncharaterized LOC112694756)
- SCD (stearoyl-CoA desaturase)
- ACTG1 (actin gamma 1)
- TFRC (transferrin receptor)
- SMURF2 (SMAD specific E3 ubiquitin protein ligase 2)
- FUS (FUS DNA/RNA binding protein)
- FTL (ferritin light chain)
- KDM3A (lysine demethylase 3A)
- NPR2 (natriuretic peptide receptor 2)
- FTH1 (ferritin heavy chain 1)
- AP2B1 (adaptor related protein complex 2 subunit beta 1)
- GARS1 (glycyl-tRNA synthetase 1)
- GNAS (GNAS complex locus)
- EEF2 (eukaryotic translation elongation factor 2)
- TXNRD1 (thioredoxin reductase 1)
- IARS1 (isoleucyl-tRNA synthetase 1)
- RPL38 (ribosomal protein L38)
- RPL8 (ribosomal protein L8)
- LRRC23 (leucine rich repeat containing 23)
- EIF1 (eukaryotic translation initiation factor 1)
- TSC22D2 (TSC22 domain family member 2)
- CAVIN1 (caveolae associated protein 1)
- FOSB (FosB proto-oncogene, AP-1 transcription factor subunit)
- ASTN2 (astrotactin 2)
- RAB7A (RAB7A, member RAS oncogene family)
- WDR45B (WD repeat domain 45B)
- HNRNPU (heterogeneous nuclear ribonucleoprotein U)
- KCMF1 (potassium channel modulatory factor 1)
- TNFRSF10D (TNF receptor superfamily member 10d)
- CKS2 (CDC28 protein kinase regulatory subunit 2)
- PSMC6 (proteasome 26S subunit, ATPase 6)
- INTS6 (integrator complex subunit 6)
- DNAJA1 (DnaJ heat shock protein family (Hsp40) member A1)
- HMGA1 (high mobility group AT-hook 1)
- ARIH1 (ariadne RBR E3 ubiquitin protein ligase 1)
- RPS10 (ribosomal protein S10)
- JUN (Jun proto-oncogene, AP-1 transcription factor subunit)
- SRSF7 (serine and arginine rich splicing factor 7)
- HIBADH (3-hydroxyisobutyrate dehydrogenase)
- ARF1 (ARF GTPase 1)
- RLF (RLF zinc finger)
- EIF4A1 (eukaryotic translation initiation factor 4A1)
- SEPTIN7 (septin 7)
- IFRD1 (interferon related developmental regulator 1)
- POTEF (POTE ankyrin domain family member F)
- FOXK2 (forkhead box K2)
- POU2F1 (POU class 2 homeobox 1)
- HNRNPK (heterogeneous nuclear ribonucleoprotein K)
- RPL6 (ribosomal protein L6)
- PPP1CC (protein phosphatase 1 catalytic subunit gamma)
- HDLBP (high density lipoprotein binding protein)
- MEMO1 (mediator of cell motility 1)
- TXNL1 (thioredoxin like 1)
- PIK3R3 (phosphoinositide-3-kinase regulatory subunit 3)
- KIF5B (kinesin family member 5B)
- RPS20 (ribosomal protein S20)
- SGK1 (serum/glucocorticoid regulated kinase 1)
- TAF1D (TATA-box binding protein associated factor, RNA polymerase I subunit D)
- RPS15 (ribosomal protein S15)
- PNRC1 (proline rich nuclear receptor coactivator 1)
- FBXL2 (F-box and leucine rich repeat protein 2)
- VDAC3 (voltage dependent anion channel 3)
- LMAN1 (lectin, mannose binding 1)
- NEK10 (NIMA related kinase 10)
- ST13 (ST13 Hsp70 interacting protein)
- PPP6R2 (protein phosphatase 6 regulatory subunit 2)
- GTF2IRD1 (GTF2I repeat domain containing 1)
- POLR2A (RNA polymerase II subunit A)
- UBE2I (ubiquitin conjugating enzyme E2 I)
- PLOD3 (procollagen-lysine,2-oxoglutarate 5-dioxygenase 3)
- GTF2B (general transcription factor IIB)
- TMEM123 (transmembrane protein 123)
- VKORC1L1 (vitamin K epoxide reductase complex subunit 1L1)
- SLC9A1 (solute carrier family 9 member A1)
- MYC (MYC proto-oncogene, bHLH transcription factor)
- EGR1 (early growth response 1)
- NQO1 (NAD(P)H quinone dehydrogenase 1)
- CRIM1 (cysteine rich transmembrane BMP regulator 1)
- BZW2 (basic leucine zipper and W2 domains 2)
- HMGB1 (high mobility group box 1)
- NF1 (neurofibromin 1)
- GUK1 (guanylate kinase 1)
- ALKBH5 (alkB homolog 5, RNA demethylase)
- RPL11 (ribosomal protein L11)
- DYRK1A (dual specificity tyrosine phosphorylation regulated kinase 1A)
- P4HA2 (prolyl 4-hydroxylase subunit alpha 2)
- RRP12 (ribosomal RNA processing 12 homolog)
- ACACA (acetyl-CoA carboxylase alpha)
- RYBP (RING1 and YY1 binding protein)
- RBM27 (RNA binding motif protein 27)
- FAM53C (family with sequence similarity 53 member C)
- RSL1D1 (ribosomal L1 domain containing 1)
- HSPH1 (heat shock protein family H (Hsp110) member 1)
- HSPD1 (heat shock protein family D (Hsp60) member 1)
- USP3 (ubiquitin specific peptidase 3)
- INO80 (INO80 complex ATPase subunit)

Set: Clopidogrel_MIA PaCa-2
Clopidogrel perturbation in MIA PaCa-2 cell line (Tahoe Therapeutics)
